Silenced gene: MAGEB17
Species: Homo sapiens
Database: CM4AI KOLF21J CRISPRi Gene Perturbation Atlas, Harmonizome

Up-regulated genes (251):
ABCA5, ABHD1, ACE, ACSF2, ADAM7, ADAMTS10, ADRB2, AGAP2, AIDA, AMELX, AMN, ANKRD34A, ANKRD40CL, AP3S1, APOBEC3H, ARHGAP20, ARHGDIG, ASB2, ASIC3, ASMTL, AVPR1B, AZI2, BET1L, BFSP2, BMP5,
BSND, BTG2, C11orf58, C17orf107, C1QL3, C2orf72, C3orf80, C5AR2, C8orf58, CAGE1, CATSPER3, CCDC188, CCDC87, CCDC9, CCL15, CCR9, CD160, CD300A, CDRT15L2, CEACAM19, CFAP144, CFAP184, CIBAR2, CLCNKB, CLEC9A,
CMTM2, CNTN6, COL15A1, CORT, CPO, CREB3L3, CRIP1, CRTAP, CSDC2, CXCL2, CXCR2, CYP26B1, DAPP1, DCUN1D1, DIPK1C, DNAAF19, DNAAF6, DNAH1, DPEP1, DRC7, DRP2, DYNAP, DYNLL2, ECM1, EDIL3,
EFHB, EIF3CL, ERICH4, EXOC1L, EXTL1, FADS6, FAHD2B, FAM209B, FAM229A, FAM3D, FAM90A26, FAM9B, FCRL5, FDXACB1, FOXA1, FRMPD2, GAB2, GALNT15, GBX2, GC, GDA, GJB3, GNG4, GNG8, GPR61,
GRAPL, GSTT2B, GSTT4, GTPBP4, GUCY2F, HAMP, HES6, HLA-DQB2, IL17C, IL33, IL6, IP6K3, KIAA1210, KRT86, LEKR1, LIME1, LMX1B, LOC122526780, LRRC20, LRRC73, LRRIQ4, MACIR, MAP1LC3C, MLN, MMP12,
MRLN, MRPS16, MUC19, MYADML2, MYF6, MYL10, MYL6B, MYO7A, MZB1, NDNF, NECTIN1, NHLRC4, NIPAL3, NPIPB8, NWD2, NXPH3, OAZ3, OBSCN, OR14J1, OR6A2, P2RX2, P2RX3, P2RX7, P2RY13, PABPC1L2B,
PBX2, PCDHGA2, PDCD1, PEAK3, PEX12, PHYHIPL, PIGZ, PLEKHA6, PLEKHD1, PLEKHG3, PLGLB1, PMCH, PMM2, POTEF, POTEI, POU2F3, PRB2, PROSER2, PXT1, RASGRP3, RASL10A, RBBP8NL, RBMXL3, RGPD3, RHBG,
RNASEL, RNF135, ROCK1, RSPO3, SAMD5, SAXO5, SEL1L2, SERPINA11, SERPIND1, SETSIP, SGPP2, SHISA3, SIRT1, SIX4, SKOR1, SLC17A8, SLC25A32, SLC25A34, SLC28A3, SLC37A2, SLC52A1, SLFN11, SLIT2, SLITRK1, SMIM31,
SMIM41, SMIM5, SOSTDC1, SOX10, SPDYE10, SPINT4, SPRR2A, STING1, STRADA, SYNGR4, TBX20, TEX48, TF, TIMELESS, TLDC2, TMC3, TMEM156, TMEM229B, TMEM271, TMEM278, TMIE, TMPRSS11F, TMPRSS7, TNIK, TNNI2,
TPBGL, TRAF3IP3, TRIM34, TRPM8, TRUB2, TTC24, TUBA3D, TXNDC8, TYMS, UCMA, UGT2B7, USB1, VPS37C, VSTM2L, WFDC9, WNK4, YPEL4, ZAR1L, ZBTB42, ZBTB6, ZNF366, ZNF551, ZNF703, ZNF804A, ZNF875,
ZSCAN23
